# LJP006 HME1 24H-AZD-5438-0.37

Organism: Homo sapiens
Source: Enrichr library LINCS L1000 Chem Pert
Set type: genes differentially expressed after treatment with a drug or compound
Resource: https://clue.io/

Up-regulated or higher (107):
- MAFB (MAF bZIP transcription factor B)
- GGT1 (gamma-glutamyltransferase 1)
- RPS21 (ribosomal protein S21)
- P4HA2 (prolyl 4-hydroxylase subunit alpha 2)
- TSKU (tsukushi, small leucine rich proteoglycan)
- IFI30 (IFI30 lysosomal thiol reductase)
- PLCB3 (phospholipase C beta 3)
- TDO2 (tryptophan 2,3-dioxygenase)
- MXRA5 (matrix remodeling associated 5)
- NOTCH1 (notch receptor 1)
- CA2 (carbonic anhydrase 2)
- SERPINA1 (serpin family A member 1)
- XPNPEP1 (X-prolyl aminopeptidase 1)
- VCAM1 (vascular cell adhesion molecule 1)
- WASF3 (WASP family member 3)
- FAM162A (family with sequence similarity 162 member A)
- IGFBP3 (insulin like growth factor binding protein 3)
- RBP1 (retinol binding protein 1)
- S100A9 (S100 calcium binding protein A9)
- AKR1B10 (aldo-keto reductase family 1 member B10)
- BGN (biglycan)
- SERPINB5 (serpin family B member 5)
- NFKBIA (NFKB inhibitor alpha)
- COL1A1 (collagen type I alpha 1 chain)
- ALDH3A2 (aldehyde dehydrogenase 3 family member A2)
- IPO7 (importin 7)
- ABAT (4-aminobutyrate aminotransferase)
- NRIP1 (nuclear receptor interacting protein 1)
- CDHR1 (cadherin related family member 1)
- SLC1A1 (solute carrier family 1 member 1)
- DSG2 (desmoglein 2)
- PLTP (phospholipid transfer protein)
- LGALS3BP (galectin 3 binding protein)
- ADA (adenosine deaminase)
- S100A2 (S100 calcium binding protein A2)
- TNFAIP3 (TNF alpha induced protein 3)
- CA9 (carbonic anhydrase 9)
- SFN (stratifin)
- IMPDH2 (inosine monophosphate dehydrogenase 2)
- TNFRSF21 (TNF receptor superfamily member 21)
- CSTA (cystatin A)
- GCLC (glutamate-cysteine ligase catalytic subunit)
- LTA4H (leukotriene A4 hydrolase)
- BEX1 (brain expressed X-linked 1)
- DDR1 (discoidin domain receptor tyrosine kinase 1)
- COL3A1 (collagen type III alpha 1 chain)
- AHCY (adenosylhomocysteinase)
- GJA1 (gap junction protein alpha 1)
- ABHD6 (abhydrolase domain containing 6, acylglycerol lipase)
- MS4A4A (membrane spanning 4-domains A4A)
- TIMM22 (translocase of inner mitochondrial membrane 22)
- TBC1D9B (TBC1 domain family member 9B)
- KRT16 (keratin 16)
- ERGIC3 (ERGIC and golgi 3)
- CXCL14 (C-X-C motif chemokine ligand 14)
- ADD3 (adducin 3)
- GUCY1A1 (guanylate cyclase 1 soluble subunit alpha 1)
- CLCA2 (chloride channel accessory 2)
- MACF1 (microtubule actin crosslinking factor 1)
- FERMT1 (FERM domain containing kindlin 1)
- IGFBP2 (insulin like growth factor binding protein 2)
- SCG5 (secretogranin V)
- CCL18 (C-C motif chemokine ligand 18)
- RNASET2 (ribonuclease T2)
- CDH3 (cadherin 3)
- INAVA (innate immunity activator)
- SOX11 (SRY-box transcription factor 11)
- CCNB1IP1 (cyclin B1 interacting protein 1)
- VCAN (versican)
- TMEM45A (transmembrane protein 45A)
- COXFA4L2 (cytochrome c oxidase hypoxia associated subunit FA4L2)
- RSL1D1 (ribosomal L1 domain containing 1)
- DMXL2 (Dmx like 2)
- HADHA (hydroxyacyl-CoA dehydrogenase trifunctional multienzyme complex subunit alpha)
- SORD (sorbitol dehydrogenase)
- AREG (amphiregulin)
- S100A8 (S100 calcium binding protein A8)
- COL7A1 (collagen type VII alpha 1 chain)
- PPT1 (palmitoyl-protein thioesterase 1)
- A2M (alpha-2-macroglobulin)
- SLC2A1 (solute carrier family 2 member 1)
- ARL4C (ARF like GTPase 4C)
- ITGAV (integrin subunit alpha V)
- SPARCL1 (SPARC like 1)
- DSC3 (desmocollin 3)
- ACKR3 (atypical chemokine receptor 3)
- JAG1 (jagged canonical Notch ligand 1)
- SPRR1B (small proline rich protein 1B)
- AK4 (adenylate kinase 4)
- KRT17 (keratin 17)
- AOC1 (amine oxidase copper containing 1)
- ZNF91 (zinc finger protein 91)
- CCL20 (C-C motif chemokine ligand 20)
- CSRP2 (cysteine and glycine rich protein 2)
- NFATC3 (nuclear factor of activated T cells 3)
- POSTN (periostin)
- FCGR2C (Fc gamma receptor IIc (gene/pseudogene))
- PRDX2 (peroxiredoxin 2)
- TAGLN (transgelin)
- ABCA1 (ATP binding cassette subfamily A member 1)
- FABP1 (fatty acid binding protein 1)
- EFNB2 (ephrin B2)
- CERS6 (ceramide synthase 6)
- FGFR4 (fibroblast growth factor receptor 4)
- PTPRD (protein tyrosine phosphatase receptor type D)
- OXA1L (OXA1L mitochondrial inner membrane insertase)
- TSPAN7 (tetraspanin 7)

Down-regulated or lower (89):
ADGRG6, ADRB2, ASPM, ATF5, CCN1, CCN2, CD55, CD9, CDC42EP3, CDKN1C, CDKN2C, CENPA, CENPF, CITED2, CNN3, CRIM1, CYP1B1, DDAH1, DEPDC1, DKK1, DLC1, DLGAP5, DUSP5, EAPP, EPS8,
FCMR, FDFT1, FST, FZD2, G0S2, GADD45B, GATA3, GNG11, GULP1, H2AX, HERPUD1, HMGB2, HMGB3, HMMR, HNRNPL, HOXB2, HSPA1A, IGFBP6, IGHM, INSIG1, JADE2, JCHAIN, KDM3B, KIF14, KIF20A,
KLF2, LDLR, LPAR1, LPIN1, MAFF, MAGEA3, MDFIC, MID1IP1, MYBL1, NDC80, NEK2, NIBAN1, NR2F2, NUSAP1, OGFRL1, PBK, PEG10, PGCKA1, PTCH1, PTX3, RAD23B, RASA1, RRAS2, SIRT3, SMC4,
SORBS3, SOX13, STMN1, SUPV3L1, TBL1X, TGFBR3, TGIF1, THAP11, THBS1, TLE2, TRIB2, UCHL1, WDTC1, ZNF586
